Organism: Homo sapiens
Source: Harmonizome dataset Tahoe Therapeutics Tahoe 100M Perturbation Atlas
Set type: drug perturbation
Association: gene-drug perturbation associations by differential expression of gene following drug perturbation
Measurement: gene expression by RNA-seq

Increased expression (100):
- EEF2 (eukaryotic translation elongation factor 2)
- TMSB4X (thymosin beta 4 X-linked)
- GPRC5A (G protein-coupled receptor class C group 5 member A)
- LOC112694756 (uncharaterized LOC112694756)
- ERRFI1 (ERBB receptor feedback inhibitor 1)
- MYH9 (myosin heavy chain 9)
- HNRNPA2B1 (heterogeneous nuclear ribonucleoprotein A2/B1)
- MACF1 (microtubule actin crosslinking factor 1)
- APP (amyloid beta precursor protein)
- BCAR3 (BCAR3 adaptor protein, NSP family member)
- ACTG1 (actin gamma 1)
- TXNRD1 (thioredoxin reductase 1)
- NONO (non-POU domain containing octamer binding)
- DYNC1H1 (dynein cytoplasmic 1 heavy chain 1)
- CENPF (centromere protein F)
- NPM1 (nucleophosmin 1)
- HSP90AB1 (heat shock protein 90 alpha family class B member 1)
- SRRM2 (serine/arginine repetitive matrix 2)
- HSPA9 (heat shock protein family A (Hsp70) member 9)
- TRIP12 (thyroid hormone receptor interactor 12)
- AHNAK (AHNAK nucleoprotein)
- RPL3 (ribosomal protein L3)
- ITPR3 (inositol 1,4,5-trisphosphate receptor type 3)
- PODXL (podocalyxin like)
- WWTR1 (WW domain containing transcription regulator 1)
- ARHGAP5 (Rho GTPase activating protein 5)
- HNRNPU (heterogeneous nuclear ribonucleoprotein U)
- RAI1 (retinoic acid induced 1)
- CAPRIN2 (caprin family member 2)
- HSPA8 (heat shock protein family A (Hsp70) member 8)
- STAT1 (signal transducer and activator of transcription 1)
- PLEC (plectin)
- YWHAE (tyrosine 3-monooxygenase/tryptophan 5-monooxygenase activation protein epsilon)
- UAP1 (UDP-N-acetylglucosamine pyrophosphorylase 1)
- PGK1 (phosphoglycerate kinase 1)
- SET (SET nuclear proto-oncogene)
- YBX3 (Y-box binding protein 3)
- ANKRD11 (ankyrin repeat domain 11)
- EIF4H (eukaryotic translation initiation factor 4H)
- TRIO (trio Rho guanine nucleotide exchange factor)
- SMAD3 (SMAD family member 3)
- YWHAG (tyrosine 3-monooxygenase/tryptophan 5-monooxygenase activation protein gamma)
- HDLBP (high density lipoprotein binding protein)
- AHNAK2 (AHNAK nucleoprotein 2)
- UBR4 (ubiquitin protein ligase E3 component n-recognin 4)
- MKI67 (marker of proliferation Ki-67)
- YBX1 (Y-box binding protein 1)
- CNBP (CCHC-type zinc finger nucleic acid binding protein)
- RERE (arginine-glutamic acid dipeptide repeats)
- IGF2BP2 (insulin like growth factor 2 mRNA binding protein 2)
- OGA (O-GlcNAcase)
- ITGB1 (integrin subunit beta 1)
- SMURF2 (SMAD specific E3 ubiquitin protein ligase 2)
- UBA1 (ubiquitin like modifier activating enzyme 1)
- TOP1 (DNA topoisomerase I)
- HNRNPH1 (heterogeneous nuclear ribonucleoprotein H1)
- CMIP (c-Maf inducing protein)
- ASAP1 (ArfGAP with SH3 domain, ankyrin repeat and PH domain 1)
- SYNCRIP (synaptotagmin binding cytoplasmic RNA interacting protein)
- NUMA1 (nuclear mitotic apparatus protein 1)
- FLNB (filamin B)
- SON (SON DNA and RNA binding protein)
- YWHAQ (tyrosine 3-monooxygenase/tryptophan 5-monooxygenase activation protein theta)
- ACTN1 (actinin alpha 1)
- PRKDC (protein kinase, DNA-activated, catalytic subunit)
- PUM1 (pumilio RNA binding family member 1)
- SF3B1 (splicing factor 3b subunit 1)
- ASAP2 (ArfGAP with SH3 domain, ankyrin repeat and PH domain 2)
- SLC4A7 (solute carrier family 4 member 7)
- HNRNPA1 (heterogeneous nuclear ribonucleoprotein A1)
- DNAJB6 (DnaJ heat shock protein family (Hsp40) member B6)
- EEF1A1 (eukaryotic translation elongation factor 1 alpha 1)
- SPAG9 (sperm associated antigen 9)
- LDHA (lactate dehydrogenase A)
- SFPQ (splicing factor proline and glutamine rich)
- CSNK1A1 (casein kinase 1 alpha 1)
- BHLHE40 (basic helix-loop-helix family member e40)
- PRRC2A (proline rich coiled-coil 2A)
- PLK2 (polo like kinase 2)
- TNIP1 (TNFAIP3 interacting protein 1)
- USP9X (ubiquitin specific peptidase 9 X-linked)
- MAP1LC3B (microtubule associated protein 1 light chain 3 beta)
- CAP1 (cyclase associated actin cytoskeleton regulatory protein 1)
- CEP250 (centrosomal protein 250)
- MOK (MOK protein kinase)
- LUC7L2 (LUC7 like 2, pre-mRNA splicing factor)
- PRRC2C (proline rich coiled-coil 2C)
- DSCAM (DS cell adhesion molecule)
- FXR1 (FMR1 autosomal homolog 1)
- TOP2A (DNA topoisomerase II alpha)
- KDM3A (lysine demethylase 3A)
- HSP90B1 (heat shock protein 90 beta family member 1)
- EIF3A (eukaryotic translation initiation factor 3 subunit A)
- RAD21 (RAD21 cohesin complex component)
- NIBAN2 (niban apoptosis regulator 2)
- DENND5A (DENN domain containing 5A)
- STAG2 (STAG2 cohesin complex component)
- JUN (Jun proto-oncogene, AP-1 transcription factor subunit)
- RGS4 (regulator of G protein signaling 4)
- SPTAN1 (spectrin alpha, non-erythrocytic 1)

Decreased expression (100):
- GAPDH (glyceraldehyde-3-phosphate dehydrogenase)
- TP63 (tumor protein p63)
- GBE1 (1,4-alpha-glucan branching enzyme 1)
- VIM (vimentin)
- NFAT5 (nuclear factor of activated T cells 5)
- CADM2 (cell adhesion molecule 2)
- HMGA1 (high mobility group AT-hook 1)
- EFNA5 (ephrin A5)
- CD44 (CD44 molecule (IN blood group))
- POTEF (POTE ankyrin domain family member F)
- DLG1 (discs large MAGUK scaffold protein 1)
- SEMA3A (semaphorin 3A)
- RPS6 (ribosomal protein S6)
- RPS8 (ribosomal protein S8)
- RPS12 (ribosomal protein S12)
- P4HB (prolyl 4-hydroxylase subunit beta)
- IL1RAPL1 (interleukin 1 receptor accessory protein like 1)
- MT2A (metallothionein 2A)
- TPT1 (tumor protein, translationally-controlled 1)
- RPS23 (ribosomal protein S23)
- RPL37A (ribosomal protein L37a)
- SEMA3C (semaphorin 3C)
- CSMD3 (CUB and Sushi multiple domains 3)
- HLA-B (major histocompatibility complex, class I, B)
- ESYT2 (extended synaptotagmin 2)
- IMMP2L (inner mitochondrial membrane peptidase subunit 2)
- RPL31 (ribosomal protein L31)
- ENO2 (enolase 2)
- FTL (ferritin light chain)
- RAB7A (RAB7A, member RAS oncogene family)
- RPS29 (ribosomal protein S29)
- RPL35A (ribosomal protein L35a)
- EPHA4 (EPH receptor A4)
- TNS3 (tensin 3)
- RPLP2 (ribosomal protein lateral stalk subunit P2)
- ZDHHC14 (zDHHC palmitoyltransferase 14)
- HLA-A (major histocompatibility complex, class I, A)
- RPL12 (ribosomal protein L12)
- RPLP1 (ribosomal protein lateral stalk subunit P1)
- SDK1 (sidekick cell adhesion molecule 1)
- PRELID2 (PRELI domain containing 2)
- RPL36 (ribosomal protein L36)
- HSP90AA1 (heat shock protein 90 alpha family class A member 1)
- RPS10 (ribosomal protein S10)
- RPS25 (ribosomal protein S25)
- HILPDA (hypoxia inducible lipid droplet associated)
- P4HA1 (prolyl 4-hydroxylase subunit alpha 1)
- SRGN (serglycin)
- SERPINE1 (serpin family E member 1)
- TIMP2 (TIMP metallopeptidase inhibitor 2)
- RPL9 (ribosomal protein L9)
- RPL28 (ribosomal protein L28)
- ERC2 (ELKS/RAB6-interacting/CAST family member 2)
- SP100 (SP100 nuclear body protein)
- GNGT1 (G protein subunit gamma transducin 1)
- RPS15 (ribosomal protein S15)
- RASSF8 (Ras association domain family member 8)
- EHBP1 (EH domain binding protein 1)
- ANKRD12 (ankyrin repeat domain 12)
- PDE10A (phosphodiesterase 10A)
- RPS2 (ribosomal protein S2)
- WSB1 (WD repeat and SOCS box containing 1)
- DPYD (dihydropyrimidine dehydrogenase)
- RPS13 (ribosomal protein S13)
- RPS19 (ribosomal protein S19)
- ERO1A (endoplasmic reticulum oxidoreductase 1 alpha)
- SCD (stearoyl-CoA desaturase)
- TXNIP (thioredoxin interacting protein)
- PRKRIP1 (PRKR interacting protein 1)
- PLIN2 (perilipin 2)
- B2M (beta-2-microglobulin)
- RPL27 (ribosomal protein L27)
- ZFP36L1 (ZFP36 like 1 zinc finger CCCH-type)
- EIF2AK2 (eukaryotic translation initiation factor 2 alpha kinase 2)
- SMCHD1 (structural maintenance of chromosomes flexible hinge domain containing 1)
- MEF2A (myocyte enhancer factor 2A)
- RPS11 (ribosomal protein S11)
- HERC4 (HECT and RLD domain containing E3 ubiquitin protein ligase 4)
- ARL4C (ARF like GTPase 4C)
- ECE1 (endothelin converting enzyme 1)
- ANKIB1 (ankyrin repeat and IBR domain containing 1)
- GOLGA4 (golgin A4)
- SLC25A37 (solute carrier family 25 member 37)
- TAPBP (TAP binding protein)
- CITED2 (Cbp/p300 interacting transactivator with ED-rich tail 2)
- MT1E (metallothionein 1E)
- GNAS (GNAS complex locus)
- CFAP299 (cilia and flagella associated protein 299)
- RPL34 (ribosomal protein L34)
- BCKDHB (branched chain keto acid dehydrogenase E1 subunit beta)
- IFI6 (interferon alpha inducible protein 6)
- RPL26 (ribosomal protein L26)
- RPL36A (ribosomal protein L36a)
- HSPG2 (heparan sulfate proteoglycan 2)
- WARS1 (tryptophanyl-tRNA synthetase 1)
- RPL38 (ribosomal protein L38)
- IFIH1 (interferon induced with helicase C domain 1)
- TTC3 (tetratricopeptide repeat domain 3)
- RPS27A (ribosomal protein S27a)
- RPS17 (ribosomal protein S17)

Gene list: Drospirenone_MIA PaCa-2
Drospirenone perturbation in MIA PaCa-2 cell line (Tahoe Therapeutics)
